# CPD001 MCF7 24H-dequalinium dichloride-10.0

Organism: Homo sapiens
Source: Enrichr library LINCS L1000 Chem Pert
Set type: genes differentially expressed after treatment with a drug or compound
Resource: https://clue.io/

Up-regulated or higher (107):
AAK1, ABCA6, ADH5, ARHGAP19, ARHGEF10, ARID4B, ATN1, BBIP1, BICD2, CAD, CEP76, CPD, CTNNAL1, CTRB2, CTSB, CUL9, CXCR4, CYLD, DEFB1, DNTTIP2, DPF2, ENTREP3, EPS8, GABPB1, GRID2,
GRIK1, HNRNPD, HUNK, ID4, IGF1R, IGFALS, IGKC, IKBKB, IL16, INHBE, INO80B, IPPK, ITGA4, ITPR1, JMJD7, KAT7, KCNF1, KCNK5, KCNN3, KCNQ2, KHDRBS3, L1CAM, LDLRAP1, LILRB3, LOC145678,
MAP2K2, MBNL1, MEAK7, MEIS3P1, MPP3, MPZL1, MTMR1, MTMR7, MVB12B, NBR1, NCKAP1, NCR3, NEMP1, NPAS2, NPHP4, NPR2, NPRL3, NRG1, NRIP3, ODAD2, OGFRL1, OSBPL7, PGAM1, PIGF, PMS2P5,
PPFIBP2, PPIA, PPP1CA, PRKX, PRPF18, PRR5, PRY, PTPN21, SEC23A, SIGLEC8, SLC27A3, SPICE1, SYNRG, SYT11, TAF6, TAPBPL, TDRD3, TFCP2, TJAP1, TLE6, TM4SF1, TM9SF1, TMEM161A, TNFAIP8, TOMM34,
UBQLN2, UBR7, UCP3, ZNF839, ZNF93, ZNRF4, ZRSR2

Down-regulated or lower (86):
- ABCD1 (ATP binding cassette subfamily D member 1)
- ADAM3A (ADAM metallopeptidase domain 3A (pseudogene))
- ALAD (aminolevulinate dehydratase)
- AP1M2 (adaptor related protein complex 1 subunit mu 2)
- APC2 (APC regulator of Wnt signaling pathway 2)
- APOC4 (apolipoprotein C4)
- APOD (apolipoprotein D)
- APOE (apolipoprotein E)
- ARAP2 (ArfGAP with RhoGAP domain, ankyrin repeat and PH domain 2)
- ARHGAP35 (Rho GTPase activating protein 35)
- ARL1 (ARF like GTPase 1)
- ARNT (aryl hydrocarbon receptor nuclear translocator)
- ARRB2 (arrestin beta 2)
- ARTN (artemin)
- ASGR2 (asialoglycoprotein receptor 2)
- ASH1L (ASH1 like histone lysine methyltransferase)
- ATF7IP (activating transcription factor 7 interacting protein)
- ATP2A3 (ATPase sarcoplasmic/endoplasmic reticulum Ca2+ transporting 3)
- ATP2C1 (ATPase secretory pathway Ca2+ transporting 1)
- ATRN (attractin)
- BABAM2 (BRISC and BRCA1 A complex member 2)
- BCAT1 (branched chain amino acid transaminase 1)
- BRCA2 (BRCA2 DNA repair associated)
- CADM3 (cell adhesion molecule 3)
- CASP10 (caspase 10)
- CASP3 (caspase 3)
- CCDC33 (coiled-coil domain containing 33)
- CCDC40 (coiled-coil domain 40 molecular ruler complex subunit)
- CD86 (CD86 molecule)
- CDC6 (cell division cycle 6)
- CDK16 (cyclin dependent kinase 16)
- CDK2 (cyclin dependent kinase 2)
- CENPM (centromere protein M)
- CHD3 (chromodomain helicase DNA binding protein 3)
- CIB2 (calcium and integrin binding family member 2)
- CRLF3 (cytokine receptor like factor 3)
- DDX19A (DEAD-box helicase 19A)
- DEGS1 (delta 4-desaturase, sphingolipid 1)
- DNAJA2 (DnaJ heat shock protein family (Hsp40) member A2)
- DNAJC9 (DnaJ heat shock protein family (Hsp40) member C9)
- DOK4 (docking protein 4)
- DPYD (dihydropyrimidine dehydrogenase)
- DSCR4 (Down syndrome critical region 4)
- DSP (desmoplakin)
- DYNLL1 (dynein light chain LC8-type 1)
- EFCAB14 (EF-hand calcium binding domain 14)
- ELK4 (ETS transcription factor ELK4)
- ENPP1 (ectonucleotide pyrophosphatase/phosphodiesterase 1)
- EPHA7 (EPH receptor A7)
- ESRRA (estrogen related receptor alpha)
- FGFR2 (fibroblast growth factor receptor 2)
- FZD7 (frizzled class receptor 7)
- GFI1B (growth factor independent 1B transcriptional repressor)
- GGCX (gamma-glutamyl carboxylase)
- GH1 (growth hormone 1)
- GNAS (GNAS complex locus)
- GP2 (glycoprotein 2)
- HADHB (hydroxyacyl-CoA dehydrogenase trifunctional multienzyme complex subunit beta)
- HCG4 (HLA complex group 4)
- HEBP1 (heme binding protein 1)
- HGFAC (HGF activator)
- HIKESHI (heat shock protein nuclear import factor hikeshi)
- HLA-DRA (major histocompatibility complex, class II, DR alpha)
- HLF (HLF transcription factor, PAR bZIP family member)
- HLTF (helicase like transcription factor)
- HSD17B12 (hydroxysteroid 17-beta dehydrogenase 12)
- MYDGF (myeloid derived growth factor)
- NALF2 (NALCN channel auxiliary factor 2)
- NOP14-AS1 (NOP14 antisense RNA 1)
- NRIP1 (nuclear receptor interacting protein 1)
- PGRMC1 (progesterone receptor membrane component 1)
- PRB1 (proline rich protein BstNI subfamily 1)
- PRKACA (protein kinase cAMP-activated catalytic subunit alpha)
- PUM2 (pumilio RNA binding family member 2)
- RAB27A (RAB27A, member RAS oncogene family)
- RAI14 (retinoic acid induced 14)
- RALA (RAS like proto-oncogene A)
- RETREG2 (reticulophagy regulator family member 2)
- RFX5 (regulatory factor X5)
- SKIC2 (SKI2 subunit of superkiller complex)
- ST3GAL5 (ST3 beta-galactoside alpha-2,3-sialyltransferase 5)
- STAT5B (signal transducer and activator of transcription 5B)
- TGFBR2 (transforming growth factor beta receptor 2)
- TIMM17B (translocase of inner mitochondrial membrane 17B)
- TOR1A (torsin family 1 member A)
- WIPF2 (WAS/WASL interacting protein family member 2)
